Organism: Mus musculus
Source: Enrichr library HDSigDB Mouse 2021
Set type: gene signatures collected for Huntington's disease research
Resource: https://www.hdinhd.org/

Genes (221):
Abi3bp, Ackr2, Actn1, Actn2, Acvr1, Adcy5, Adora2a, Adra2c, Agfg2, Ago4, Ahi1, Ajm1, Akap9, Arel1, Arhgap33, Arpp19, Asb11, Asic1, Atp2b2, Atxn1, B3gnt2, Cacna2d3, Cacnb3, Calcr, Caln1,
Camk1g, Camkk1, Camkk2, Camkv, Cap1, Capsl, Cavin4, Ccm2, Cd72, Chat, Chn1, Chrm4, Chst1, Clec12a, Clspn, Cnr1, Cntnap1, Cntrl, Coch, Ctxn1, Dagla, Ddit4l, Dio2, Dleu7, Dnah1,
Dpy19l3, Drd1, Drd2, Dusp14, Ece2, Epb41l4b, Faim2, Fancb, Farp2, Fbxo32, Fcho1, Gabrd, Galnt17, Galnt18, Gcnt2, Gdpd5, Gemin8, Gipc2, Gpd1, Gpr158, Gpr83, Gpx6, Grin2a, Grm1, Grm4,
Guf1, Hbegf, Hecw2, Hlf, Homer1, Hpca, Hrh3, Htr2a, Hyal2, Ido1, Igfbp5, Il20ra, Inf2, Inhba, Inka2, Inpp5j, Itga5, Itga9, Itpka, Itpr1, Ivns1abp, Jag1, Kazn, Kcnab1, Kcnh3,
Kcnk2, Kcnq3, Kctd1, Kdm3a, Krt222, L3mbtl3, Ldlrad4, Lrrk2, Lrtm2, Mapk4, Mark2, Mast3, Mpp3, Mtcl1, Myo3b, Nefm, Nelfb, Neto2, Nexn, Nfe2l1, Nfya, Nin, Npas2, Npl, Npr2,
Nrep, Ntm, Osbp2, Otof, Pard3, Pcdh20, Pde1b, Pde7b, Peli2, Phactr1, Plpp2, Plxdc1, Plxnd1, Pmepa1, Polr2a, Ppp1r16b, Ppp1r1b, Ppp1r9b, Ppp3ca, Ppp4r4, Prkcb, Prmt8, Psme1, Ptpn5, Rab15,
Rasgef1b, Rasgrp2, Rasl11b, Rbm11, Rdh12, Rerg, Rgs14, Rgs19, Rgs2, Rgs9, Rhobtb2, Rin1, Rnf112, Rnf144a, Robo3, Ror1, Rps6ka4, Rragd, Rxrg, Ryr1, Sat2, Scn4b, Sec14l1, Sema4g, Sema7a,
Sfmbt2, Sgk3, Sh3rf2, Skil, Slc24a4, Slc25a29, Slc41a1, Slc4a4, Slc5a7, Smarcd1, Smpd3, Smurf1, Snx25, Spata2l, Spint2, Sptbn2, Srprb, St8sia2, St8sia3, Stk32a, Strn, Syt12, Syt2, Tacc1, Tbc1d8,
Tesc, Tgfa, Tmc3, Tmem44, Tmod1, Tpx2, Trank1, Trat1, Trim9, Trmt2b, Trpc3, Trpc6, Ubtf, Usp28, Vrk1, Wdr31, Wdr6, Zbtb8a, Zcwpw1, Zfyve28, Zswim6

Gene list: R6/1 Vs WT Striatum Changed Genes PMID28743452
Study: PMID:28743452
